Organism: Homo sapiens
Source: Harmonizome dataset LINCS L1000 CMAP Chemical Perturbation Consensus Signatures
Set type: small molecule perturbation
Association: gene-small molecule associations by differential expression of gene following small molecule perturbation
Measurement: gene expression by L1000 assay

Increased expression (265):
GADD45B, HDAC5, KLHL24, DNAJC4, TUBA4A, BBLN, TUBA1A, PLA2G15, RENBP, MICU1, GNG7, MT1HL1, MT1E, CHPF, DNAJB2, MT1G, HMGCL, CTSF, GCAT, ANKZF1, ACOT8, SPSB1, NEU1, ATG4B, UGCG,
PPP1R15A, PPP1CA, RAB8B, NDUFV1, CHKA, DEPP1, CORO1B, CDKN1C, CD79B, IFITM2, ARF5, FTL, PLD3, COMMD9, RAB31, ETFB, LMBR1L, UROS, GATD3, RRAS, NPC2, GPX4, TBC1D17, MOSPD3, SIGIRR,
TSPAN14, RALY, ZNHIT1, NUCB1, PIK3IP1, ERI3, CDK2AP2, SV2A, AKR1A1, PLA2G6, RABAC1, C1orf159, PLK3, BUD31, PTOV1, SIKE1, MID1IP1, DNPEP, SOCS3, PLOD1, PMM1, NDRG1, NDUFA3, PBXIP1, KLF9,
WASL, ZNF408, AP2S1, P4HA2, IFITM3, C1QTNF1, PRAF2, LDB1, SMARCD3, MXRA7, CFDP1, HSPBP1, TNNT1, TTLL1, HPCAL4, GMPPA, DNAL4, SIRT2, MARK4, MT1H, GUK1, MYH7B, S100A13, ZNF580, NFE2L1,
VEGFB, CGREF1, PINLYP, DOK2, FANCA, SIPA1, VRK3, RAD9A, KIAA0319L, NAPA, NFE2L2, RAP1GAP, LIN37, TOM1, FLT3LG, GDI1, SLC2A3, DHCR7, HS1BP3, AHDC1, ARID5A, MTMR14, GMFG, RND1, SUCLG1,
RETREG2, FIBP, CTSA, AKR7A2, MAPK3, UBE2L6, NFIL3, ABHD4, TSEN34, TNP1, ZFPL1, PPP2R1A, VAMP2, SDC3, RGS16, ASAP3, IRF7, NTAN1, JUP, PGAP6, MT1F, KDELR1, MGAT1, FZR1, SORT1,
GPBP1L1, RUVBL2, REX1BD, AAMDC, NOSIP, PRKAB2, CHPT1, FNDC4, COX6B1, NOVA2, KIF3C, IGF2BP2, FOSL2, PLPPR2, FKBP1A, GET3, USF2, ARPC4, POLDIP2, WBP2, TBC1D8, GPR18, TSPYL2, DNM2, KLF3,
C5AR1, KDM6B, PHF21A, TAF1C, YBX2, SPSB3, NR4A1, RGS2, TMEM147, AIP, SRPX, ARMC9, CHCHD7, ARPC1B, SCG5, ZNF821, TTLL3, CDK16, TIMP2, EIF4EBP1, MACROD1, CCDC106, LILRP2, UBE2S, UAP1L1,
POLR2L, P3H1, NDUFS8, SMARCD2, MAP2K3, MFGE8, NCF1C, DDIT4, RBFOX1, DGKZ, TUBG2, TSPAN13, MAFF, BORCS6, RIMS3, VPS37B, SH3BGRL3, CNGB3, ATP6AP1, COX5B, SERPINE2, H2AC25, HBP1, RBM42, NUPR1,
ECSIT, PIM1, BSG, BCL2A1, RTL8A, LAGE3, RAB4B, IFI6, NDUFS7, DDX6, SH3TC1, VNN2, CYFIP2, LGALS8, SELENOW, RARA, RRAGC, RRAGD, PLEKHO1, PDXK, TOP6BL, CHIC2, APBB1IP, PKN1, NCDN,
DMPK, TOLLIP, HNRNPL, INTS11, ABHD8, FAM193B, GADD45G, TUBB4A, DBP, ATG9A, MLF1, GTPBP1, SSX3, AAMP, MAPK8IP3

Decreased expression (336):
PPBPP2, KIF24, PALB2, GOSR1, ZNF180, QTRT2, CHRM2, OR6A2, MOB1A, ROCK2, ARHGAP11A, AQR, RNF111, TRIP11, ZNF236, OR1E1, MTNAP1, NFX1, ATXN8OS, WDR82, PRDM10, OR7A10, KIF15, MTO1, CDK2,
RMI1, SMCHD1, TUBGCP4, DENND1B, PRDM4, FCGR1A, IKBKB, OR11A1, ZNF609, RREB1, PER3, MTOR, DKC1, HELLS, TUBB6, TAS2R1, WDR77, OR3A3, SUV39H2, KIF20B, INTS14, LCMT2, ZNF702P, TUBGCP5, RANBP6,
TDP1, KIR3DL1, GABPB1, CLPX, GJB5, TFDP1, AP3B1, IMPG1, ZNF510, OR2W1, KIF23, CHRNB3, CLEC4E, EIF4G2, CEP192, DNAJC16, FAM13C, KIAA1549L, SMC2, MC4R, CTAGE1, AGTR2, SNX27, DEPDC5, MYO7B,
ZNF107, FANCC, URB2, PSMD11, SPDL1, SLTM, BUB1B, HERC2, INTS9, SRPK1, ZCCHC4, MAML3, ATR, SERPINB13, TRHR, OR10H3, CA1, GINS3, HNRNPD, CD84, ZNF135, TAS2R16, NEIL3, IFNA16, FAM135A,
ZNF274, CAPZA1, BAZ1A, DDX46, PVT1, MTMR7, CCDC177, NUP42, MAP3K7, ADAMTS20, RAI14, NMBR, EXOG, SETD6, OSBPL11, EIF2S1, MRPL3, BMAL2, SRSF7, POLR1HASP, KNOP1, OR2F2, MCM10, GTPBP10, FANCI,
ZC3H13, PARP4, ZNF84, CIAPIN1, PSMD7, CDC5L, ZNF117, PROZ, FNBP1, TRAM2, ZBTB33, DDX5, ALMS1, NOL11, WNT2B, ELK4, KLHL20, ZC3H11A, PAXIP1, FAF2, CYP24A1, NKX2-1, CCDC82, ZNF43, ZC3H4,
NSMAF, RBM19, PRY, ANKRD17, AGBL3, TAS2R14, ZNF770, PNN, ACTR8, HGFAC, CCKAR, OR10H2, UBE3A, IFT74, KRT35, MC5R, OR7A17, MSANTD2, ZNF239, RGS20, SFPQ, PHIP, CEACAM3, TRMT13, PSIP1,
NOX3, PTH, QRICH1, CDYL, POLR3E, TIAM2, NAA35, BPESC1, CNOT1, TMEM43, DDX17, LARS2, MCM9, FKTN, RBMX, PSMC1, TGS1, MAK, UGGT2, WEE1, FCHSD2, TBL1Y, BAIAP2L2, CPLANE1, TAS2R4,
BORA, TFPI2, FMOD, CFAP43, LARP4B, SYNCRIP, MGAM, BMI1, ZNF112, TDRD3, GUCY2F, IPO5, ZNF174, B3GALT1, TUBGCP3, SPG11, PLA2G7, TCERG1, ZNF35, ADAMTS6, EML1, ZNF227, EXOSC2, GTPBP4, CYREN,
PBOV1, SETD1B, CTPS1, SUZ12, MED17, XCR1, ZSCAN32, BAG5, SET, POLA1, ULK4, PDE10A, ZNF711, FGFBP1, MTMR1, SLCO1A2, FYCO1, CCNT2, USP29, NEMF, SLC6A14, GK3, CCL18, PMS1, CBFB,
KIF18B, XIAP, NUP153, KRTAP2-4, SLC27A6, LINC00472, BRCA1, MAP2K4, POLR3K, NUP205, SLC22A13, PBRM1, TP63, ADGRG6, MTNR1A, E2F5, VPS13C, ACR, SPINK5, KIAA0753, GNRHR, IL13RA1, CYP2C19, AIPL1, IL9R,
DMP1, HAS2, TASOR, USP6NL, CEP152, ENTPD3, LCOR, GRIA2, ATAD5, ZBED5, RAD50, RBM41, POLR1C, PRKDC, MDN1, DNA2, CENPI, IFNW1, IFNA17, SUGP2, LIG3, KIF11, MYOF, HNRNPK, POLQ,
CREBBP, DDX52, RRH, MORF4L1, ISOC1, MGAT4C, ACTL8, OBI1, RPS2, E2F4, HNRNPU, ADCY10, CCDC144A, DHX9, ZFP37, RUFY1, SYNC, MTREX, SLAMF8, PLA2R1, APOL5, TREML2, CUL4A, PLCXD1, FAM120A,
NF1, SFMBT1, TEFM, EMSY, CEP170, MCCC2, LINC00474, ZNF623, NUBP1, BICD2, UPK2

Gene list: BRD-K83238251
